Gene list: DTP3_NCI-H2347
Species: Homo sapiens
Database: Harmonizome dataset Tahoe Therapeutics Tahoe 100M Perturbation Atlas
Description: DTP3 perturbation in NCI-H2347 cell line (Tahoe Therapeutics)
Set type: drug perturbation
Association: gene-drug perturbation associations by differential expression of gene following drug perturbation
Measurement: gene expression by RNA-seq

Increased expression (100):
- HSP90AA1 (heat shock protein 90 alpha family class A member 1)
- POTEF (POTE ankyrin domain family member F)
- MYH9 (myosin heavy chain 9)
- HSP90AB1 (heat shock protein 90 alpha family class B member 1)
- HSP90B1 (heat shock protein 90 beta family member 1)
- NPM1 (nucleophosmin 1)
- NDRG1 (N-myc downstream regulated 1)
- PLEC (plectin)
- APLP2 (amyloid beta precursor like protein 2)
- PABPC1 (poly(A) binding protein cytoplasmic 1)
- NAV2 (neuron navigator 2)
- HNRNPH1 (heterogeneous nuclear ribonucleoprotein H1)
- VEGFA (vascular endothelial growth factor A)
- HSPA8 (heat shock protein family A (Hsp70) member 8)
- HNRNPA1 (heterogeneous nuclear ribonucleoprotein A1)
- EEF2 (eukaryotic translation elongation factor 2)
- HNRNPA2B1 (heterogeneous nuclear ribonucleoprotein A2/B1)
- TPM3 (tropomyosin 3)
- MSN (moesin)
- GPRC5A (G protein-coupled receptor class C group 5 member A)
- GRB10 (growth factor receptor bound protein 10)
- DSPP (dentin sialophosphoprotein)
- SAMD4A (sterile alpha motif domain containing 4A)
- ASPH (aspartate beta-hydroxylase)
- PPP1R15A (protein phosphatase 1 regulatory subunit 15A)
- AHNAK (AHNAK nucleoprotein)
- RPL3 (ribosomal protein L3)
- SQSTM1 (sequestosome 1)
- TNIP1 (TNFAIP3 interacting protein 1)
- ABTB2 (ankyrin repeat and BTB domain containing 2)
- CALR (calreticulin)
- TRIO (trio Rho guanine nucleotide exchange factor)
- FHIT (fragile histidine triad diadenosine triphosphatase)
- KRT8 (keratin 8)
- HIVEP2 (HIVEP zinc finger 2)
- CTNNB1 (catenin beta 1)
- HNRNPU (heterogeneous nuclear ribonucleoprotein U)
- SET (SET nuclear proto-oncogene)
- DNAJC5 (DnaJ heat shock protein family (Hsp40) member C5)
- PLOD2 (procollagen-lysine,2-oxoglutarate 5-dioxygenase 2)
- MACF1 (microtubule actin crosslinking factor 1)
- HNRNPC (heterogeneous nuclear ribonucleoprotein C)
- BRD2 (bromodomain containing 2)
- ARRDC3 (arrestin domain containing 3)
- SMAD3 (SMAD family member 3)
- LAMB3 (laminin subunit beta 3)
- HUWE1 (HECT, UBA and WWE domain containing E3 ubiquitin protein ligase 1)
- TOP2A (DNA topoisomerase II alpha)
- ENO1 (enolase 1)
- MYL6 (myosin light chain 6)
- HDGF (heparin binding growth factor)
- SLC2A1 (solute carrier family 2 member 1)
- MAP4K4 (mitogen-activated protein kinase kinase kinase kinase 4)
- PRRC2C (proline rich coiled-coil 2C)
- PCBP2 (poly(rC) binding protein 2)
- NONO (non-POU domain containing octamer binding)
- FLNB (filamin B)
- EEF1A1 (eukaryotic translation elongation factor 1 alpha 1)
- GBE1 (1,4-alpha-glucan branching enzyme 1)
- SFPQ (splicing factor proline and glutamine rich)
- MGAT5 (alpha-1,6-mannosylglycoprotein 6-beta-N-acetylglucosaminyltransferase)
- YWHAG (tyrosine 3-monooxygenase/tryptophan 5-monooxygenase activation protein gamma)
- ZSWIM6 (zinc finger SWIM-type containing 6)
- KTN1 (kinectin 1)
- SRRM2 (serine/arginine repetitive matrix 2)
- STAT1 (signal transducer and activator of transcription 1)
- MX1 (MX dynamin like GTPase 1)
- MYO5B (myosin VB)
- HNRNPDL (heterogeneous nuclear ribonucleoprotein D like)
- DDX60 (DExD/H-box helicase 60)
- PKM (pyruvate kinase M1/2)
- PARP14 (poly(ADP-ribose) polymerase family member 14)
- KIAA1217 (KIAA1217)
- SMYD3 (SET and MYND domain containing 3)
- EXT1 (exostosin glycosyltransferase 1)
- ERRFI1 (ERBB receptor feedback inhibitor 1)
- HSPA9 (heat shock protein family A (Hsp70) member 9)
- EIF4G2 (eukaryotic translation initiation factor 4 gamma 2)
- AKAP13 (A-kinase anchoring protein 13)
- ANXA11 (annexin A11)
- SUPT5H (SPT5 homolog, DSIF elongation factor subunit)
- FNDC3B (fibronectin type III domain containing 3B)
- MCL1 (MCL1 apoptosis regulator, BCL2 family member)
- CCNB1 (cyclin B1)
- IRF6 (interferon regulatory factor 6)
- TMF1 (TATA element modulatory factor 1)
- HNRNPM (heterogeneous nuclear ribonucleoprotein M)
- RSRC2 (arginine and serine rich coiled-coil 2)
- EIF2AK2 (eukaryotic translation initiation factor 2 alpha kinase 2)
- SPTAN1 (spectrin alpha, non-erythrocytic 1)
- RCOR1 (REST corepressor 1)
- MORF4L2 (mortality factor 4 like 2)
- NUMA1 (nuclear mitotic apparatus protein 1)
- HSPD1 (heat shock protein family D (Hsp60) member 1)
- HNRNPR (heterogeneous nuclear ribonucleoprotein R)
- FXR1 (FMR1 autosomal homolog 1)
- INTS6 (integrator complex subunit 6)
- HNRNPA3 (heterogeneous nuclear ribonucleoprotein A3)
- NFKBIA (NFKB inhibitor alpha)
- PPARD (peroxisome proliferator activated receptor delta)

Decreased expression (100):
GAPDH, FN1, TMSB10, HSPA5, FTL, ACTG1, TPT1, TM4SF1, S100A6, RPL34, RPL35A, S100A10, LMO7, PTMA, ERO1A, RPL8, CCND1, CD55, RPS23, GNAS, FTH1, RPLP1, TMEM263, SCD, ARF1,
SOX4, MDK, RPLP2, CD2AP, RAB1A, NAMPT, ARID4B, HMGA1, TMEM165, NPEPPS, RPL32, CSTB, IFI6, RPS8, SMURF1, STRN3, SLC38A1, ANXA2, RPS13, ITGA2, RPS29, RPS16, MAP4, PPDPF, KMT2E,
ALCAM, RPS27A, FAM3C, IFITM1, RPS21, MARCHF6, UBE2D3, CRABP2, RPL12, RPS25, RPS19, KDM5B, IFI27, F3, SMURF2, RPL19, RPL27A, TMEM123, CNOT2, RPS14, ARL6IP1, UBC, OSMR, HSPB1, BASP1,
SERPINB1, HIF1A, RTN4, LY6E, RPL23, S100A9, RHOA, RPL11, CAPN2, TANC2, CTSB, LMAN1, ZFAND6, RPL30, RPS5, RACK1, COXFA4L3, MAP4K5, IFITM3, RPL28, CTSD, PRRC1, CDK17, LIMCH1, RPS24
